Organism: Mus musculus
Source: Enrichr library TF Perturbations Followed by Expression
Set type: genes differentially expressed after knockdown, knockout, mutation or overexpression of the named gene
Resource: http://www.ncbi.nlm.nih.gov/geo/

Up-regulated or higher (298):
Atp5f1c, Pemt, Tpi1, Rpl3, Got1, Lsr, Clu, Lgals1, Itih4, Acot13, St3gal5, Ndufv3, Rpl41, Slc16a7, Ppp1r3c, Krt18, Hagh, Ctsa, Actb, Tm4sf4, Proc, Acsl5, Ceacam1, Ndufa2, Cltc,
Creb3l3, Pnpo, Polr2l, Atf5, Iah1, Flnb, Cox6a1, Mia2, Atp5pb, Id2, Ndufs3, Prelid1, Ptprf, Cct6a, Ndufc1, Mmd2, Apob, Rmdn3, Elovl5, Cald1, Eno1, Sdc1, Hacd2, Ndufs5, Lamp2,
Timm23, Mdh2, Nit2, Proz, P4hb, Mtarc1, Rnf149, C8a, Hsp90ab1, Tstd1, Xist, Atp5pd, Uso1, Agpat3, Cyp39a1, Uqcrh, Ppp1ca, Insig2, Apoc4, Gstt2, Atp6v0c, Meg3, Tuba4a, Lap3, F13b,
Tmem176b, Creld2, C4b, S100a10, Lcn2, Rpl10a, Tma7, Ap2m1, Pnpla7, Angptl3, Atox1, Serpind1, Arfgap2, Aprt, Calm2, Ppib, Prdx1, Pcbd1, Suclg1, Cpt1a, C4bp, Gns, Morf4l2, Apoc2, Bhmt2,
Rps14, Rbp4, Coa3, Pglyrp2, Crot, Fabp1, Rpl19, Phyh, Ptma, Hsp90b1, F2, Xbp1, Bdh1, Amdhd1, Hadhb, Dhrs1, Ndufa13, F12, Tuba1b, Higd2a, Calr, Sucla2, Igf1, Hax1, Oplah,
Sdc2, Vps28, Slc17a3, Cbr1, Grn, Ndufa6, Mrpl12, Elovl2, Lrg1, Hgd, Bsg, Tspan31, Aldh1b1, Cox5a, Rpl39, Vtn, Cp, Pdcd6, Hopx, Park7, Cyp17a1, Neat1, Asl, Lactb2, Dcn,
Nnmt, Ech1, Hacl1, Serpina10, Pzp2, Grina, Tmsb4x, Copb2, Hspa5, Mmadhc, Gc, Csad, Arl5a, Cps1, Apoa4, Cops6, Akr1a1, Vnn3, Cycs, Acadvl, Gjb2, Ctsc, Serinc1, Mrfap1, Ndufb7,
Afm, Arg1, Mttp, Nme2, Rab1a, Itih1, Hsd17b6, Rapgef4, Hao1, Apoa5, Etfdh, Serpinc1, Vdac2, Gys2, Atp5mc1, Rps27a, Sfxn1, Smoc1, Ppia, ADH1A, Hebp1, Agt, Ccdc142, Sds, Lgals8,
Scp2, Atp6ap2, Crp, Slc25a15, Ctsz, Cd302, Pgk1, Uqcrfs1, Slc25a3, Iyd, Slc25a13, Uba52, Gclc, Adh5, Uox, Eef1a1, Abcb11, Rida, Acsm1, Ei24, Cox5b, Eif5, Fabp2, Fam162a, Ndufs2,
Golga7, Cox6b1, Fau, Rpl34, Gstm3, Yif1a, Fbp1, Tubb2a, H3f3b, Atp5mk, Tmem147, Abcg5, Atp6v0d1, Rrbp1, Atp5f1b, MARC2, Kmo, Plin2, Slc25a47, Sdhd, Pdia3, Atp5f1a, Fmo5, Ldha, Lgals9,
Rpl36a, Ambp, Ass1, Wfdc2, Lamp1, Manf, Apof, Fgl1, Slc25a5, Apom, Id3, Apoa1, Ndufc2, Fads1, Cox7a2, Atp5mc3, Hectd1, Tcn2, Slc10a1, Anxa5, Apcs, Rpl13a, Slc40a1, Uqcrc2, Tmem243,
Itih3, F10, Lhpp, Perp, Mcfd2, Uqcrb, Grhpr, Plg, Hexa, C8b, Fads2, Sar1b, Ftcd, Gstp1, Coxfa4, Osbpl1a, Pgam1, Cideb, Chchd2l2, Pctp, Acad11, Cyc1, Ahsg

Down-regulated or lower (207):
Aadac, Aadat, Aass, Abat, Abcc3, Abcd3, Acaa2, Acadsb, Acat1, Acot1, Acox1, Adh4, Adhfe1, Agxt, Ahcy, Alas1, Aldh1a1, Aldh1l1, Aldh2, Aldh4a1, Aldh6a1, Aldh7a1, Amy1, Ang, Angptl4,
Apoc1, Apoc3, Apoe, Por, Tat, Azgp1, B2m, Bckdhb, Bhlhe40, C2, C9, Cdo1, Cebpb, Cfhr1, Chpt1, Cisd1, Cmbl, Comt, Cpn2, Creg1, Cth, Ctsl, Cyb5a, Cyp27a1, Cyp2e1,
Cyp7b1, Dbi, Dbt, Dcaf11, Dcxr, Ddt, Dio1, Dmgdh, Dnaja1, Gpt, Echs1, Ehhadh, Ero1a, Errfi1, Etfa, Etfb, F7, Fah, Fdx1, Fetub, Fgb, Fth1, G0s2, G6pc1, Gcdh,
Gclm, Rgs16, Glud1, Glul, Gnmt, Gpcpd1, Gsta1, Gsta2, Gsta3, Gsta4, Gstk1, Gstm1, Gstt1, Gstz1, GULOP, Hadh, Hamp, Herpud1, Hibadh, Higd1c, Hmgcs1, Hmgcs2, Hpd, Hsd17b10, Hsd3b7,
Hspa1b, Hspa8, Hspb1, Idh1, Idh2, Igfbp1, Igfbp2, Inmt, Iscu, Itm2b, Ivd, Khk, Klf15, Kng1, Kyat3, Lect2, Lipc, Mat1a, Mcrip2, Mif4gd, Mmd, Mmut, Mpc2, Msmo1, Msrb1,
MT2A, Ndrg2, Ndufa1, Nfkbia, Noct, Nr1i3, Hrg, Oaf, Oaz1, Orm1, Otc, Pah, Pank1, Papss2, Pcca, Pdk1, Pecr, Pex11a, Pigr, Pim3, Pink1, Pipox, Pon1, Ppa1, Ppara,
Prdx6, Prg4, Prodh, Prodh2, Psma3, Psma5, Ptms, Pxmp2, Pygl, Qdpr, Rbpms2, Reep6, Retsat, Rgn, Rpl14, Rps23, Saa4, Sardh, Sdc4, Sdhb, Selenbp1, Sephs2, Serpina6, Serping1, Slc16a1,
Slc22a1, Slc27a5, Slc38a2, Slc38a3, Slc47a1, Slc67a1, Sod1, Sord, Sptssa, Sqstm1, Sucnr1, Suox, Me1, Tdo2, Thrsp, Tlcd2, Tlcd4, Tle5, Tm7sf2, Tmem98, Tsc22d1, Tsc22d3, Tst, Ttc36, Ttpa,
Ubc, Ugt1a10, Ugt3a1, Ugt3a2, Upp2, Vcp, Zfand6

Gene list: KLF15 DEFICIENCY MOUSE GSE7137 CREEDSID GENE 675
Study: GSE7137
